Organism: Homo sapiens
Source: CM4AI KOLF21J CRISPRi Gene Perturbation Atlas, Harmonizome

Up-regulated genes (243):
ART1, IL6, GDF9, PARG, ZBTB11, ELP4, SELL, ZNF484, CHRND, TCF23, ZC3H4, TASOR, PRRT1, ELAVL4, SSTR1, RGSL1, ITGB2, HAS1, FAM229A, CCL25, COLEC10, CCR4, CFAP96, STX11, PDK4,
ZNF600, C22orf31, C18orf63, HSF5, SLC5A9, SLC16A8, PRDM16, TP53AIP1, RERGL, TMPRSS11F, OR7D2, TAAR6, MUC13, SGCA, SYNE3, NANOS2, PRSS57, LYPD5, DCAF12L2, SLFN11, MPIG6B, APBB2, PNPLA1, NCR3, APOD,
TENT5D, TMEM86A, PKDREJ, GABRG2, NIPAL4, PCLO, DEFB135, GABRR1, CTRB2, MEIOSIN, MDFIC2, KLRF1, IL21R, PHF14, ANXA8, IMPG1, SLC37A2, ANKRD22, CPLX3, EZHIP, CFB, NOBOX, PCDHAC2, TMOD4, FAM181B,
BHLHA15, SPZ1, LRRC10B, VSTM1, GPR12, PTPRQ, STARD6, KLK10, MMP13, SIGLEC7, C8orf89, GSDMA, LGALS2, S100B, ZNF606, TMIGD2, TGDS, C1orf162, HBA1, MYO1G, SYT15, PPP6R1, NPHS2, TAF9B, STMN3,
AQP6, TSC22D2, LRRC53, GYS2, ACSM5, NDE1, PNMA8B, PSMG2, SPSB2, ADGB, CBY2, PCNX4, ARMC10, CFAP119, PCDHGA11, KRT17, TPD52L2, GABRA4, UBR7, SUCLG2, HMGCLL1, ACOT4, NUDT2, EIF4EBP2, TMPRSS11D,
LYNX1, KLK11, PMP2, MRGBP, PPP1R36, ADGRE3, TXNL4A, OR8A1, FOSB, ZNF366, CCL17, EPCIP, ZAP70, RNF39, GALNT8, RRAD, CRYBB2, ATG10, EVPL, FGR, PITX3, CNGB1, AKR1B15, TCF21, TMEM225B,
MAGEA10, APLNR, ADH1A, NHSL3, TUBE1, MYOG, LOC114841035, MAB21L2, TRPV5, ATP1A4, KIAA0753, POTEI, TRIM21, PMCH, B4GALNT2, HNF1A, IHO1, CSDC2, GPR101, CBLN3, RETN, OR6F1, TRPM8, SPATA31G1, EMC10,
OSR2, MEP1B, DNAH10, MS4A4A, WDFY4, LMOD3, INTS2, CHRM4, GBX1, OR6B3, PAX6, TMEM86B, FOCAD, KCNK3, S100A3, MYBPHL, COPG2, PSORS1C2, PLCH2, SERPINC1, LCN15, SPRY3, C5orf47, TMEM250, KTI12,
ACYP1, PODN, CCER2, ENTPD1, CLEC2B, PYHIN1, SLC6A12, PKIB, XDH, SERPINB5, GRWD1, SMAD1, KCNN4, P2RX1, PTCHD1, TUBB4B, CNTN6, GPR162, MYORG, TRIL, GH1, AGTPBP1, SCN10A, MT1HL1, VMO1,
PCDHB9, ASB15, UROC1, ZBTB18, QPRT, MISP, SPAG6, HBZ, HIGD2B, CDSN, SHISA8, NFAM1, TTC24, GCOM1, CXorf58, AOC3, CALML5, EIF2S3B

Silenced gene: AP5S1
